CPC006 SKLU1 6H-4-demethoxydaunorubicin hydrochloride (65)-0.08
Homo sapiens, Enrichr library LINCS L1000 Chem Pert

Set type: genes differentially expressed after treatment with a drug or compound
Resource: https://clue.io/

Up-regulated or higher (62):
POLR1C, DHRS7, PMVK, CD24, CENPS, SMYD3, MOG, CASP6, TRPM3, FLJ42627, BAMBI, NPRL2, CCND2, EIF4E, APOE, PRCP, ELAVL4, ANXA11, C14orf93, CERS4, BCLAF1, HMOX1, SRSF11, B4GALT4, CCDC59,
DDX10, UBQLN2, ARHGAP35, AURKA, DLEC1, KRT5, RAP2A, C11orf71, ETF1, APEH, XPO7, MARS1, CYTH1, ESR1, ZBTB35, HYMAI, LINC00115, DDX28, ARID5B, NPAS1, CARMIL1, FUT3, LAP3, ARMC1, NPTN,
CALHM2, IL13RA1, CCL18, CDYL, ICMT, PHKB, ALPK1, LARP1, TRAM2, BAG3, FBXL12, TAF4

Down-regulated or lower (52):
ADGRE5, AP3S2, ARFGEF1, ARHGAP19, ARHGEF16, ARL4C, ASS1, ATG12, ATP6V0A1, BABAM2, BBS4, BBX, BFSP2, BLNK, BLOC1S1, CEBPE, CIB2, CNMD, CNOT6, CNTLN, CPNE6, CRIPT, CTNNA1, DAXX, DBR1,
DCTN1, DEXI, DIAPH1, DKC1, DPYD, DRAP1, EAF2, EGFR, EPS15L1, FAM50A, FBXW7, GAP43, GATD3, GRIN2D, HLA-DOA, IPO13, IQCH, OXCT1, PPIB, PPID, PRB1, PTK2B, PTPN13, RAI14, RECK,
RSRP1, SUGCT
